# CPC008 A375 6H-BRD-K92158425-10.0

Organism: Homo sapiens
Source: Enrichr library LINCS L1000 Chem Pert
Set type: genes differentially expressed after treatment with a drug or compound
Resource: https://clue.io/

Up-regulated or higher (147):
LILRA6 CD44 SYNRG ARHGAP35 CTNNA1 WNT7A IGHM BAX WSB2 IER3IP1 TIMM44 SHTN1 ACOX1 KIF18B NRTN APOE SMNDC1 IL27RA LINC03124 CD84 ZNF862 CD164 KNL1 CBLL1 ARID5B
BCLAF1 ST3GAL6 ZNF329 DYNC1LI2 ITM2B WASHC3 ITGB3 APOOL NR4A3 ARFGAP1 TADA3 PNLIPRP2 NPBWR2 IGF2R CDC27 LAP3 ATXN2L FHL1 LOX ARHGAP11A TRIM13 NR3C2 RNF19B RNH1 TM4SF1
GTF2E2 AFF1 DNASE2 NFIB PPFIBP2 REEP4 EN1 RARB PRKCI DUSP10 PTMA DTL UTP14A CNOT3 IFI44L ETF1 SUV39H1 AAGAB EPS8L2 SMYD3 CNKSR1 TG TGFB2 ITGA2B PKLR
PMPCA ADH5 CDKL3 LRCH1 EID1 ASS1 ACKR4 NPHP4 MARF1 DLEC1 CCR1 ABCD3 CARMIL1 ATP2B3 RAMP2 DCAF11 AURKA TBC1D1 CFH C11orf71 IFT81 COPS7B ZNF148 NEU2 UBE2C
NR3C1 ITIH4 DPM2 ZNF83 PTPRF LARP1 OGFRL1 PHKB IL1R1 MPP3 ITGB4 TMEM156 MFNG AGRN ATP1A1 CCDC59 PRCP INF2 FAIM DVL1 PLXNB2 XK MLN DICER1 TGM2
ING1 AKAP13 CD24 CLTB HSPH1 AGER ZNF512B WDR59 NR2F6 ZNF821 NRSN2 FASTKD5 TRAPPC3 RFC5 ADAMTS7 CALU DLG1 COCH ADCK2 LILRB3 ARHGAP33 NPRL3

Down-regulated or lower (145):
HADHA, ASB1, EIF2B1, ELAC1, ARSL, GOSR2, NUP93, PHGDH, HHLA1, DDIT4, CTRL, CASP10, SH3BP5, FTCD, DOC2B, DMAC2L, FHL2, PSME2, BMAL2, GALNT2, CROCC, CYP4A11, ARMCX2, BTG3, ERAP1,
HROB, ESPL1, G3BP1, CD59, OPCML, DHRS9, ANXA5, CRIM1, BBS9, STAT5B, HS3ST1, COPS7A, SYPL1, RFX5, DCAF8, SESN1, FCGBP, RALA, CCT8, CCNT2, MAP2K5, ABCF1, CALM1, DNAJA3, CBR3,
PHKG2, KHDC4, INPP1, ALOX12, EGFR, ARF1, FLAD1, FAM149A, CASP3, SCP2, COQ8A, APPL2, CYP27B1, ALDH3B2, AGRP, DDX19A, BAP1, ANGPTL2, IQGAP1, JMJD6, RPN1, ANKRD10, DNAL4, CACNB1, CD63,
AMDHD2, RXYLT1, DUS2, NRIP3, TSR3, FAR2, LPGAT1, USP6NL, SMIM2, RHOV, AGPAT4, HSD17B11, ABCD2, TMCO1, CCND3, ADCK2, NALF2, FAM162A, CGGBP1, CROCCP2, ACP1, LRP10, SQOR, ATXN7L1, JADE2,
GABRA4, FKBP4, ACAP1, CALU, FLOT1, GULP1, ICAM1, CHI3L1, NPRL2, HIF1AN, DEPDC5, FOXG1, DDX41, ITGB3BP, COMMD4, BIN3-IT1, ARHGAP25, DNAI2, CALCA, NR1I2, PLEKHH3, FCHSD2, KIF14, AUH, GARNL3,
FAT1, ADCY10, CTSE, GNA12, ADM, FGA, CHRNG, CSNK1A1, DIAPH3, ADAMTSL3, FCER1G, GNPDA1, AMACR, MOK, DPP6, BHLHE40, KLHL21, FOXH1, SDHB, EML3
